# CPC001 HCC515 24H-BRD-K85318537 (obaa)-10.0

Organism: Homo sapiens
Source: Enrichr library LINCS L1000 Chem Pert
Set type: genes differentially expressed after treatment with a drug or compound
Resource: https://clue.io/

Up-regulated or higher (159):
ABCB6 ACD ADGRG1 ADRA1A ANGPT2 AOX1 APMAP ARHGEF4 BCL7C BICD2 BNIP3 BRD3OS CAD CAST CBLB CCDC30 CCND2 CDC14B CDH3 CDK7 CDV3 CEBPZ CEP76 CHRNA2 CIB2
COPS7B COX7A2L CPD CYP2R1 DBI DECR2 DNMT1 DOCK9 DTNA DYNLT3 EI24 ENPP1 EPHX2 FBXO24 FERMT2 FGFR4 FSD1 FZR1 GAPDH GFUS GMFB GOLT1B GRB7 GTPBP8 H2BC8
HAVCR1 HLA-DRA HSPG2 IER3 IGHM IGHMBP2 IL16 IL17RB IL6ST IPO7 IRS4 ITGB1BP1 ITGBL1 ITPR1 JAG2 KARS1 KAZN KIF22 KRT19P2 KRT5 LAMA2 LGALS8 LGI2 LGR4 LIMK2
LMNB2 LMO4 LMX1B LOC145678 LOX LPGAT1 LRPAP1 LY75 MARS1 MDN1 MEAK7 MLEC MOCS2 MOG MPP3 MPZL1 NEUROD6 NFKBIB NFKBIE NPHP4 NPM1 NPR1 NPR2 NPRL3 NRIP2
NRIP3 NRXN2 NT5C NUDT21 OPTN OR10J1 P2RY13 PAH PCBD1 PCNA PDE6G PIP4K2A PLPP3 PMS2P1 PNLIPRP2 POGLUT2 PPFIBP2 PPIA PPP1R14B PRKX PRR16 PSMF1 QKI RAB3GAP1 RBKS
RELB RIPOR1 RTN3 SEC63 SFRP1 SLC25A4 SLC7A6 SNX11 SOS2 SQLE SYT1 SYT11 TAFAZZIN TAPBPL TAX1BP1 TBC1D1 TBX10 TCF3 TCP10L3 TM4SF1 TOMM34 TSKU TXNRD1 UCP3 VAMP3
VAMP4 VEGFA WNT6 WSB1 WWC2 XRCC6 YME1L1 ZBTB24 ZNF10

Down-regulated or lower (101):
- ABCA5 (ATP binding cassette subfamily A member 5)
- ABCA6 (ATP binding cassette subfamily A member 6)
- ABCC3 (ATP binding cassette subfamily C member 3)
- ABCD1 (ATP binding cassette subfamily D member 1)
- ABHD5 (abhydrolase domain containing 5, lysophosphatidic acid acyltransferase)
- ACRV1 (acrosomal vesicle protein 1)
- ADAMTS7 (ADAM metallopeptidase with thrombospondin type 1 motif 7)
- AKR1C1 (aldo-keto reductase family 1 member C1)
- ALDH6A1 (aldehyde dehydrogenase 6 family member A1)
- AMMECR1 (AMMECR nuclear protein 1)
- AP1M2 (adaptor related protein complex 1 subunit mu 2)
- APBA1 (amyloid beta precursor protein binding family A member 1)
- APEH (acylaminoacyl-peptide hydrolase)
- APOC4 (apolipoprotein C4)
- AQP5 (aquaporin 5)
- AQP8 (aquaporin 8)
- ARHGAP15 (Rho GTPase activating protein 15)
- ARHGAP35 (Rho GTPase activating protein 35)
- ARID1A (AT-rich interaction domain 1A)
- ARL4C (ARF like GTPase 4C)
- ARPP19 (cAMP regulated phosphoprotein 19)
- ARTN (artemin)
- ASAP3 (ArfGAP with SH3 domain, ankyrin repeat and PH domain 3)
- ASMT (acetylserotonin O-methyltransferase)
- ATF4 (activating transcription factor 4)
- ATP2C1 (ATPase secretory pathway Ca2+ transporting 1)
- ATP6V0A2 (ATPase H+ transporting V0 subunit a2)
- ATXN10 (ataxin 10)
- ATXN7L1 (ataxin 7 like 1)
- AURKA (aurora kinase A)
- BABAM2 (BRISC and BRCA1 A complex member 2)
- BCAT2 (branched chain amino acid transaminase 2)
- BCLAF1 (BCL2 associated transcription factor 1)
- BEND5 (BEN domain containing 5)
- BEX4 (brain expressed X-linked 4)
- BFAR (bifunctional apoptosis regulator)
- BUB1 (BUB1 mitotic checkpoint serine/threonine kinase)
- C6orf62 (chromosome 6 open reading frame 62)
- CASP10 (caspase 10)
- CCDC33 (coiled-coil domain containing 33)
- CCDC40 (coiled-coil domain 40 molecular ruler complex subunit)
- CCL22 (C-C motif chemokine ligand 22)
- CD55 (CD55 molecule (Cromer blood group))
- CD69 (CD69 molecule)
- CELSR3 (cadherin EGF LAG seven-pass G-type receptor 3)
- CHKA (choline kinase alpha)
- CIB2 (calcium and integrin binding family member 2)
- CLDN7 (claudin 7)
- CLPP (caseinolytic mitochondrial matrix peptidase proteolytic subunit)
- CNPPD1 (cyclin Pas1/PHO80 domain containing 1)
- COPE (coat protein complex I subunit epsilon)
- CPNE6 (copine 6)
- CREBBP (CREB binding lysine acetyltransferase)
- CSPG4 (chondroitin sulfate proteoglycan 4)
- CYLD (CYLD lysine 63 deubiquitinase)
- CYP2A6 (cytochrome P450 family 2 subfamily A member 6)
- DHRS7B (dehydrogenase/reductase 7B)
- DICER1 (dicer 1, ribonuclease III)
- DLEC1 (DLEC1 cilia and flagella associated protein)
- DPT (dermatopontin)
- DPYD (dihydropyrimidine dehydrogenase)
- EPB41L1 (erythrocyte membrane protein band 4.1 like 1)
- EPOR (erythropoietin receptor)
- ERBB3 (erb-b2 receptor tyrosine kinase 3)
- ERG (ETS transcription factor ERG)
- ESS2 (ess-2 spliceosome associated protein)
- ETV6 (ETS variant transcription factor 6)
- EVA1B (eva-1 homolog B)
- F11R (F11 receptor)
- FAM53B (family with sequence similarity 53 member B)
- FDPS (farnesyl diphosphate synthase)
- FGFR2 (fibroblast growth factor receptor 2)
- FKBP8 (FKBP prolyl isomerase 8)
- GABRA4 (gamma-aminobutyric acid type A receptor subunit alpha4)
- GARRE1 (granule associated Rac and RHOG effector 1)
- GGCX (gamma-glutamyl carboxylase)
- GOLGB1 (golgin B1)
- GPRC5B (G protein-coupled receptor class C group 5 member B)
- H2AC11 (H2A clustered histone 11)
- IFNA2 (interferon alpha 2)
- IGFBP2 (insulin like growth factor binding protein 2)
- KCNJ5 (potassium inwardly rectifying channel subfamily J member 5)
- KDELR2 (KDEL endoplasmic reticulum protein retention receptor 2)
- LSS (lanosterol synthase)
- LYRM1 (LYR motif containing 1)
- NTRK2 (neurotrophic receptor tyrosine kinase 2)
- NXT1 (nuclear transport factor 2 like export factor 1)
- PAPPA2 (pappalysin 2)
- PLXND1 (plexin D1)
- PRKACA (protein kinase cAMP-activated catalytic subunit alpha)
- PRKAR1B (protein kinase cAMP-dependent type I regulatory subunit beta)
- QTMAN (queuosine-tRNA mannosyltransferase)
- RAB15 (RAB15, member RAS oncogene family)
- RNH1 (ribonuclease/angiogenin inhibitor 1)
- RRN3 (RNA polymerase I transcription factor RRN3)
- TMEM267 (transmembrane protein 267)
- TOR1A (torsin family 1 member A)
- UTP25 (UTP25 small subunit processome component)
- YJU2 (YJU2 splicing factor homolog)
- ZNF287 (zinc finger protein 287)
- ZSCAN2 (zinc finger and SCAN domain containing 2)
